# lactobionic acid-1309

Organism: Homo sapiens
Source: Harmonizome dataset CMAP Signatures of Differentially Expressed Genes for Small Molecules
Set type: small molecule perturbation
Association: gene-small molecule associations by differential expression of gene following small molecule perturbation
Measurement: gene expression by microarray

Increased expression (100):
- SKIC8 (SKI8 subunit of superkiller complex)
- PEX6 (peroxisomal biogenesis factor 6)
- AAMDC (adipogenesis associated Mth938 domain containing)
- GPR19 (G protein-coupled receptor 19)
- KCNS1 (potassium voltage-gated channel modifier subfamily S member 1)
- EML3 (EMAP like 3)
- HSPA1L (heat shock protein family A (Hsp70) member 1 like)
- EVI5 (ecotropic viral integration site 5)
- SERGEF (secretion regulating guanine nucleotide exchange factor)
- BCR (BCR activator of RhoGEF and GTPase)
- HPS1 (HPS1 biogenesis of lysosomal organelles complex 3 subunit 1)
- SNX2 (sorting nexin 2)
- TIMM22 (translocase of inner mitochondrial membrane 22)
- ZBTB20 (zinc finger and BTB domain containing 20)
- SGCB (sarcoglycan beta)
- SLC4A7 (solute carrier family 4 member 7)
- TEX261 (testis expressed 261)
- SFI1 (SFI1 centrin binding protein)
- HIF1AN (hypoxia inducible factor 1 subunit alpha inhibitor)
- RPL10 (ribosomal protein L10)
- ST14 (ST14 transmembrane serine protease matriptase)
- SIRT3 (sirtuin 3)
- WDTC1 (WD and tetratricopeptide repeats 1)
- SLC37A4 (solute carrier family 37 member 4)
- PAK4 (p21 (RAC1) activated kinase 4)
- CYP1A2 (cytochrome P450 family 1 subfamily A member 2)
- NPRL3 (NPR3 like, GATOR1 complex subunit)
- TAGLN (transgelin)
- ICOSLG (inducible T cell costimulator ligand)
- LTB4R (leukotriene B4 receptor)
- ASMTL (acetylserotonin O-methyltransferase like)
- ZNF250 (zinc finger protein 250)
- UBE2D4 (ubiquitin conjugating enzyme E2 D4)
- BAMBI (BMP and activin membrane bound inhibitor)
- DHX57 (DExH-box helicase 57)
- KAT6B (lysine acetyltransferase 6B)
- SBNO1 (strawberry notch homolog 1)
- IGL (immunoglobulin lambda locus)
- RPS6KA4 (ribosomal protein S6 kinase A4)
- AURKA (aurora kinase A)
- MZT2B (mitotic spindle organizing protein 2B)
- PLCD1 (phospholipase C delta 1)
- PCGF3 (polycomb group ring finger 3)
- RRP12 (ribosomal RNA processing 12 homolog)
- GRIK5 (glutamate ionotropic receptor kainate type subunit 5)
- SUGP1 (SURP and G-patch domain containing 1)
- DNAJA4 (DnaJ heat shock protein family (Hsp40) member A4)
- CCDC106 (coiled-coil domain containing 106)
- CHD4 (chromodomain helicase DNA binding protein 4)
- TCF4 (transcription factor 4)
- ACOX3 (acyl-CoA oxidase 3, pristanoyl)
- ARAP1 (ArfGAP with RhoGAP domain, ankyrin repeat and PH domain 1)
- NCAPH2 (non-SMC condensin II complex subunit H2)
- NEK9 (NIMA related kinase 9)
- GCDH (glutaryl-CoA dehydrogenase)
- HROB (homologous recombination factor with OB-fold)
- CRTC1 (CREB regulated transcription coactivator 1)
- ASTE1 (asteroid structure-specific endonuclease 1)
- IZUMO4 (IZUMO family member 4)
- BACE1 (beta-secretase 1)
- PATZ1 (POZ/BTB and AT hook containing zinc finger 1)
- CILK1 (ciliogenesis associated kinase 1)
- BTBD8 (BTB domain containing 8)
- ATP13A2 (ATPase cation transporting 13A2)
- PDCD2 (programmed cell death 2)
- MAPKAPK2 (MAPK activated protein kinase 2)
- AZU1 (azurocidin 1)
- SAFB2 (scaffold attachment factor B2)
- SNCA (synuclein alpha)
- USP34 (ubiquitin specific peptidase 34)
- ARF6 (ARF GTPase 6)
- PPP1R15A (protein phosphatase 1 regulatory subunit 15A)
- STAG3L1 (STAG3 cohesin complex component like 1 (pseudogene))
- PMS2P2 (PMS1 homolog 2, mismatch repair system component pseudogene 2)
- ZFHX2 (zinc finger homeobox 2)
- DNAJB12 (DnaJ heat shock protein family (Hsp40) member B12)
- KHSRP (KH-type splicing regulatory protein)
- SWAP70 (switching B cell complex subunit SWAP70)
- PBXIP1 (PBX homeobox interacting protein 1)
- ATPAF2 (ATP synthase mitochondrial F1 complex assembly factor 2)
- PCGF2 (polycomb group ring finger 2)
- TEDC2 (tubulin epsilon and delta complex 2)
- HIPK2 (homeodomain interacting protein kinase 2)
- KCTD2 (potassium channel tetramerization domain containing 2)
- CSF2RA (colony stimulating factor 2 receptor subunit alpha)
- CDIPT (CDP-diacylglycerol--inositol 3-phosphatidyltransferase)
- LMF2 (lipase maturation factor 2)
- SIN3B (SIN3 transcription regulator family member B)
- NLRP1 (NLR family pyrin domain containing 1)
- EHMT2 (euchromatic histone lysine methyltransferase 2)
- TMT1A (thiol methyltransferase 1A)
- PRR4 (proline rich 4)
- MECP2 (methyl-CpG binding protein 2)
- SEMA4C (semaphorin 4C)
- EIF4G3 (eukaryotic translation initiation factor 4 gamma 3)
- YY1 (YY1 transcription factor)
- RABGAP1 (RAB GTPase activating protein 1)
- MRPL57 (mitochondrial ribosomal protein L57)
- SMOX (spermine oxidase)
- DHX35 (DEAH-box helicase 35)

Decreased expression (98):
- HMGB3P1 (high mobility group box 3 pseudogene 1)
- ZNF324 (zinc finger protein 324)
- RAB3IL1 (RAB3A interacting protein like 1)
- LONRF3 (LON peptidase N-terminal domain and ring finger 3)
- RPS6KB2 (ribosomal protein S6 kinase B2)
- RFPL1S (RFPL1 antisense RNA 1)
- MIR22HG (MIR22 host gene)
- VSIG4 (V-set and immunoglobulin domain containing 4)
- ZNF253 (zinc finger protein 253)
- DOLK (dolichol kinase)
- SLC15A3 (solute carrier family 15 member 3)
- ADA2 (adenosine deaminase 2)
- MFHAS1 (multifunctional ROCO family signaling regulator 1)
- ZMYM1 (zinc finger MYM-type containing 1)
- INF2 (inverted formin 2)
- THEM6 (thioesterase superfamily member 6)
- FHIP2B (FHF complex subunit HOOK interacting protein 2B)
- CLCN6 (Cl-/H+ antiporter 6)
- SMPD2 (sphingomyelin phosphodiesterase 2)
- VASH1 (vasohibin 1)
- ASB6 (ankyrin repeat and SOCS box containing 6)
- MAP3K20 (mitogen-activated protein kinase kinase kinase 20)
- TYW2 (tRNA wybutosine-synthesizing protein 2)
- CTNNAL1 (catenin alpha like 1)
- THRAP3 (thyroid hormone receptor associated protein 3)
- SNHG20 (small nucleolar RNA host gene 20)
- PFKFB3 (6-phosphofructo-2-kinase/fructose-2,6-biphosphatase 3)
- ASAP1 (ArfGAP with SH3 domain, ankyrin repeat and PH domain 1)
- MED9 (mediator complex subunit 9)
- OSGEPL1 (O-sialoglycoprotein endopeptidase like 1)
- COL9A2 (collagen type IX alpha 2 chain)
- ARMC6 (armadillo repeat containing 6)
- ABHD17B (abhydrolase domain containing 17B, depalmitoylase)
- ETAA1 (ETAA1 activator of ATR kinase)
- ZNF747 (zinc finger protein 747)
- RARS1 (arginyl-tRNA synthetase 1)
- LIG4 (DNA ligase 4)
- CCS (copper chaperone for superoxide dismutase)
- UBE2NL (ubiquitin conjugating enzyme E2 N like (gene/pseudogene))
- ZC4H2 (zinc finger C4H2-type containing)
- ZNF552 (zinc finger protein 552)
- PLS1 (plastin 1)
- HS1BP3 (HCLS1 binding protein 3)
- S1PR4 (sphingosine-1-phosphate receptor 4)
- PLEKHA5 (pleckstrin homology domain containing A5)
- ANKRA2 (ankyrin repeat family A member 2)
- ARHGEF3 (Rho guanine nucleotide exchange factor 3)
- POMGNT1 (protein O-linked mannose N-acetylglucosaminyltransferase 1 (beta 1,2-))
- MTERF1 (mitochondrial transcription termination factor 1)
- SLC25A22 (solute carrier family 25 member 22)
- H2BC10 (H2B clustered histone 10)
- LMAN1 (lectin, mannose binding 1)
- SERPINB10 (serpin family B member 10)
- GSTCD (glutathione S-transferase C-terminal domain containing)
- FLCN (folliculin)
- TUBA3C (tubulin alpha 3c)
- SERINC5 (serine incorporator 5)
- BRIP1 (BRCA1 interacting DNA helicase 1)
- RNF121 (ring finger protein 121)
- ACOT13 (acyl-CoA thioesterase 13)
- KIF20A (kinesin family member 20A)
- LIMD2 (LIM domain containing 2)
- TMEM242 (transmembrane protein 242)
- LOC157562
- TSPAN32 (tetraspanin 32)
- IFIT3 (interferon induced protein with tetratricopeptide repeats 3)
- LRRK1 (leucine rich repeat kinase 1)
- GRAMD1B (GRAM domain containing 1B)
- ECI2 (enoyl-CoA delta isomerase 2)
- ADGRE2 (adhesion G protein-coupled receptor E2)
- PDXDC1 (pyridoxal dependent decarboxylase domain containing 1)
- PHACTR1 (phosphatase and actin regulator 1)
- ACYP1 (acylphosphatase 1)
- TXLNG (taxilin gamma)
- TMEM53 (transmembrane protein 53)
- TSPYL2 (TSPY like 2)
- DHRS9 (dehydrogenase/reductase 9)
- SLC25A40 (solute carrier family 25 member 40)
- RAB17 (RAB17, member RAS oncogene family)
- WDR91 (WD repeat domain 91)
- UBL4A (ubiquitin like 4A)
- BICRA (BRD4 interacting chromatin remodeling complex associated protein)
- CFL1 (cofilin 1)
- TCTN2 (tectonic family member 2)
- MICAL3 (microtubule associated monooxygenase, calponin and LIM domain containing 3)
- BTBD18 (BTB domain containing 18)
- NIPSNAP3B (nipsnap homolog 3B)
- CISH (cytokine inducible SH2 containing protein)
- CIAO3 (cytosolic iron-sulfur assembly component 3)
- SCYL2 (SCY1 like pseudokinase 2)
- MYO1E (myosin IE)
- ZNF232 (zinc finger protein 232)
- FAM50B (family with sequence similarity 50 member B)
- H2BC9 (H2B clustered histone 9)
- IMPDH1 (inosine monophosphate dehydrogenase 1)
- MINDY1 (MINDY lysine 48 deubiquitinase 1)
- TAF15 (TATA-box binding protein associated factor 15)
- TGFBRAP1 (transforming growth factor beta receptor associated protein 1)
